Gene list: CPC006 SKMEL28 6H-peitc-10.0
Species: Homo sapiens
Database: Enrichr library LINCS L1000 Chem Pert
Set type: genes differentially expressed after treatment with a drug or compound
Resource: https://clue.io/

Up-regulated or higher (108):
DNTTIP2 ANKRD36BP2 HEMK1 FN1 AGO2 APEH HHEX ZNF586 ANP32A PRB1 EPHA3 AAK1 BET1 TMEM109 BLM GRTP1 BMP10 CRTC3 ZNF79 SCYL3 EIF4B PXMP2 ARPC2 DSG2 DERA
GBX2 ERLIN1 CTRB2 ZNF839 EPOR ZSCAN12 DAP WASHC3 ZNF862 NFIB XPNPEP2 HADHA TOMM70 CLEC16A CASKIN2 FABP5 ALDOB ERG ARHGAP22 HLF ZNRF4 DPYD STX1A IGHM PLS1
CRY2 RNH1 SNHG20 RECK HOMER2 EHMT1 CDO1 ZWINT NREP ZNHIT1 ZRSR2 CORO1A CASP10 CCDC144A HDC TLX2 PXDC1 MFNG BSPRY SYNGR3 ASMT POLR1HASP CAPN10 NPBWR2 FAM131B
ZNF91 ARIH1 ESR1 ZNHIT2 ZNF783 APOE GAR1 ZPBP DMWD E2F4 CDHR1 PTK2B C5 ZP2 RASGRF1 CYP51A1 ARHGEF3 CCR3 DCTN5 FAM120A CD40 EPB41L3 BEX4 DIAPH2-AS1 ZNHIT6
NOL3 HSP90B1 ASIC2 VPS26C HSPH1 DICER1 PHGDH BAP1

Down-regulated or lower (54):
- XPO6 (exportin 6)
- ALOX5AP (arachidonate 5-lipoxygenase activating protein)
- EYA2 (EYA transcriptional coactivator and phosphatase 2)
- SUV39H1 (SUV39H1 histone lysine methyltransferase)
- BCL7A (BAF chromatin remodeling complex subunit BCL7A)
- CDK7 (cyclin dependent kinase 7)
- LSR (lipolysis stimulated lipoprotein receptor)
- AMELY (amelogenin Y-linked)
- RPA1 (replication protein A1)
- EBP (EBP cholestenol delta-isomerase)
- NRP1 (neuropilin 1)
- PRDM16 (PR/SET domain 16)
- CANX (calnexin)
- GOLPH3 (golgi phosphoprotein 3)
- KLHL23 (kelch like family member 23)
- NRIP3 (nuclear receptor interacting protein 3)
- IL17RB (interleukin 17 receptor B)
- BMP3 (bone morphogenetic protein 3)
- ZCCHC24 (zinc finger CCHC-type containing 24)
- RAB27A (RAB27A, member RAS oncogene family)
- ARPP19 (cAMP regulated phosphoprotein 19)
- PRAMEF11 (PRAME family member 11)
- REEP4 (receptor accessory protein 4)
- TSLIG2 (tRNA splicing ligase complex subunit 2)
- CACNA1I (calcium voltage-gated channel subunit alpha1 I)
- KLHL22 (kelch like family member 22)
- BLNK (B cell linker)
- NRIP2 (nuclear receptor interacting protein 2)
- ADRB3 (adrenoceptor beta 3)
- ATP2A3 (ATPase sarcoplasmic/endoplasmic reticulum Ca2+ transporting 3)
- CD3G (CD3 gamma subunit of T-cell receptor complex)
- NCAPD2 (non-SMC condensin I complex subunit D2)
- PKLR (pyruvate kinase L/R)
- DENND3 (DENN domain containing 3)
- CLCA2 (chloride channel accessory 2)
- WSB2 (WD repeat and SOCS box containing 2)
- NUP188 (nucleoporin 188)
- NPEPL1 (aminopeptidase like 1)
- STAT5B (signal transducer and activator of transcription 5B)
- ACTR5 (actin related protein 5)
- SNX11 (sorting nexin 11)
- SYNRG (synergin gamma)
- STAMBP (STAM binding protein)
- CLEC7A (C-type lectin domain containing 7A)
- KLK8 (kallikrein related peptidase 8)
- EIF5A (eukaryotic translation initiation factor 5A)
- COCH (cochlin)
- SLC30A4 (solute carrier family 30 member 4)
- NAV2 (neuron navigator 2)
- RRP1B (ribosomal RNA processing 1B)
- KIAA0319L (KIAA0319 like)
- PRAMEF12 (PRAME family member 12)
- BAG3 (BAG cochaperone 3)
- GATA1 (GATA binding protein 1)
